Organism: Rattus norvegicus
Source: Enrichr library DrugMatrix
Set type: genes differentially expressed in rat or human cells and tissues after a compound
Resource: https://ntp.niehs.nih.gov/drugmatrix/

Up-regulated or higher (302):
Acadl, Acat1, Acot13, Acox1, Actn2, Adora3, Adprhl1, Adsl, Afg3l2, Auh, Aifm1, Alas1, Aldh6a1, Ankrd10, Ap2m1, Arl2bp, Arl8b, Armc1, Asb8, Atad1, Atg12, Atp1b1, Atp5f1a, Atp5mf, Bag1,
Bcap31, Bckdhb, Bfar, Bri3, Brox, Bud31, Bzw1, C1qbp, C7h8orf82, Calm2, Casq2, Cav1, Cav3, Ccng1, Cct2, Cd1d1, Cd36, Cd63, Cd74, Cep19, Chchd3, Chchd4, Chmp5, Chpt1, Cisd1,
Ckm, Clic5, Cmbl, Coa5, Commd8, Coq10a, Coq3, Coq7, Cox5a, Cpt1b, Cs, Cxxc5, Cycs, Dcph1, Ddit4l, Ddx50, Decr1, Derl1, Dlat, Dmac2, Dstn, Dynlt3, Eef1b2, Eef1g, Egln1,
Eif3h, Eif4e, Elp2, Emc10, Emc2, Erlec1, Esd, Etfb, Fabp4, Fam162a, Fam53a, Fbxw5, Fgf9, Fh, Fhl1, Fhl2, Fitm2, Fmc1, Fundc1, Fyttd1, Gbe1, Gclm, Gja1, Gpihbp1, Gspt1,
Gstp1, Hccs, Hdip1, Hibadh, Hikeshi, Hltf, Hmgb1, Hnrnpk, Hnrnpm, Hprt1, Hypk, Idh3a, Idh3g, Inha, Inhbe, Itga7, Kdelr2, Klc1, Krcc1, Ldaf1, Ldhal1, Ldhb, Lgalsl, Lrpprc, Ltap1,
Luc7l2, Lypla1, Man1c1, Mavs, Mcrip2, Mdh1, Mdh2, Memo1, Mfn1, Mfn2, Mif, Miga2, Mlip, Mmp14, Mphosph8, Mrpl18, Mrpl27, Mrpl3, Mrpl4, Mrpl43, Mrpl45, Mrps28, Mrps30, Mrps35, Mtmr2,
Mtus1, Mtx2, Mybpc3, Myl3, Ndufb10, Ndufb5, Ndufb7, Ndufb8, Ndufs2, Ndufs6, Ndufv2, Nek7, Nexn, Nfe2l1, Nisch, Nme2, Nnt, Nptn, Nr1d2, Nudt4, Nudt7, Ola1, Pacc1, Paics, Pde4dip,
Pdp1, Penk, Pfdn2, Pgcka1, Phb2, Pitpnb, Pitrm1, Plaat3, Plekhb2, Pln, Pmpca, Pnpla2, Polr2f, Popdc2, Ppfibp1, Ppp1cb, Prdx1, Prepl, Prkar1a, Prps1, Psenen, Psma2, Psmb4, Ptcd3, Ptpn11,
Pttg1ip, Qki, Rab21, Rab6a, Rack1, Rbbp7, Rbm39, Rbpms, Rbpms2, Rcan2, Retreg1, Rfc1, RGD1561181, RGD1564906, Rpl23, Rpl29, Rpl32, Rpl35a, Rps17, Rps19, Rps20, Rps3a, Rps5, Rps6, Rps7-ps20,
Rps8, Rpsa, Rsl1d1, RT1-DMb, Rufy1, Rxrg, Samm50, Sarnp, Scp2, Selenoh, Sesn1, Sgcb, Sh3bgr, Slc16a1, Slc25a3, Slc25a4, Slc35f5, Slc38a2, Slc4a1ap, Smap2, Smim7, Smpd1, Snrpb, Snrpel1, Sod1,
Son, Spop, Stard7, Suclg1, Sypl1, Tacr1, Tceal9, Tfrc, Tgoln2, Timm10, Timm23, Timm8a1, Tle5, Tmed7, Tmem11, Tmem126a, Tmem167b, Tmem65, Tmod1, Tnni3, Tomm20, Tpm1, Tpt1, Trak1, Trak2,
Trappc13, Trim63, Tspan12, Tspan3, Ttc19, Tubb4b, Txlnb, Uba3, Ubl3, Ugp2, Uqcc1, Uqcrc2, Uqcrh, Urod, Use1, Usp14, Usp28, Vdac2, Vdac3, Vps25, Wdr13, Wdr77, Wdr83os, Ybx1, Ywhae,
Zc3h15-ps3, Zfand6

Down-regulated or lower (298):
Tmem38a, Itgb1bp2, Atp6v1c1, Rock2, Irf9, Fos, Csrp3, Alas2, Myadm, Pfdn5, Htra3, Rpl10, Col4a5, Myo9b, Cbx6, Gask1b, Selenof, Tbc1d2b, Araf, Palm2akap2, Wbp2, Loxl1, Pmp22, Postn, Phospho1,
Ppif, Tprg1l, Gnb1, Zfp36l1, Gpx3, S100a4, Hnrnpa1, Ndufa10l1, Pcolce, Khk, Ltbp4, Anxa2, Arhgap21, Pdia3, Armcx3, Adam15, Lamtor1, Dsp, Man2c1, Hopx, Clu, Stx17, Hspa8, Mpnd, Usp5,
Bsg, Plpp3, Ibsp, Shank3, Immt, Sparc, Dab2ip, Sdhb, Psmd3, Gda, Acta2, Plaa, Ccnd2, Tcf4, Pgk1, Cops9, Tyrobp, Casq1, Flna, Mrps16, Ppp2ca, Col6a3, Plcg1, Ccn2, Selenow,
Kcnk3, Tln1, Ywhah, Prph, Tagln, Cert1, Swi5, Slpi, Hip1, Smad5, Rpl39, Arf5, Pccb, Psmb3, Rab11a, Rela, Srsf11, Abi3bp, Il2rg, Sorbs1, Txn1, Lamp1, Babam2, Mylk3, Tubb5,
Nid2, C18h18orf32, Tgm2, Dcn, Sparcl1, Acta1, Col4a1, Rab3a, Kmt2b, Lrp1, Hk1, Atp5f1c, Acads, Ndrg4, Aoc3, Clk4, Hip1r, Rps15, Cavin1, Ppp1r18, Chst10, Dynll1, Sert1, Mgat3, Arf4,
Acaa2, Cox7b, Ppp1r3c, Depp1, Srsf5, Fbxo9, Btf3, Mbd3, Macrod1, Atp5mc2, Popdc1, Mmp15, Gar1, Rarres2, Anxa1, Hspb8, Isyna1, Enc1, Arap1, Psmb10, Col5a1, Tsc22d1, Btg2, Gadd45a, S100a1,
Apoe, Nop53, Lmod2, LOC685548, Tppp3, Nptxr, Ctsh, Akr1b1, Psmd13, Ndufa5, Hhatl, Pdlim3, Copb2, Psmd4, Rps11, G0s2, Hcfc1r1, Rps10, Rrad, Mfge8, Agrn, Hmga2, Cryab, Stmn1, Tbca,
Fbln5, Atp5mc3, Tsc22d4, Ak3, Cidea, Atp5f1d, Nsmce2, Mfap5, LOC100910973, Jup, Higd2a, Pecr, Tpm4, Akr1a1, Mrpl28, Cox7a2l, Abcf1, Sln, Zeb1, Notch1, Acadvl, Rcn3, Hand1, Irf7, Rpl12,
Msrb1, Klhl41, Nrep, Amhr2, Anxa5, Ramp2, Rrbp1, Igfbp5, Pnp, Furin, Psmb7, Jun, Plat, Marcksl1, Vim, Esam, Snw1, Phpt1, Nap1l4, Psmc2, Ppp1ca, Csrp1, Clic2, Selenop, Card19,
Cavin3, Ddx6, Abra, Pkdcc, Rab11b, H1f0, Ndufa3, Ehd2, Kcnt1, Slc48a1, Pmvk, Htra1, Tjp1, Xirp1, Cavin2, Mrfap1, Tagln2, Brd2, Maf1, Akt2, Txnip, Pabir1, LOC120101643, Atp5po, Cxcl12,
Serp1, Tnfrsf12a, Csde1, Dennd5a, Plxnd1, Fth1, Id3, Snapin, Col2a1, Napa, Atf3, Arid2, S100a16, Ctbp1, Ccdc80, Dus1l, Lamtor2, Stat3, Rnf114, RT1-Da, Sptbn1, Sorbs2, LOC690109, LOC100125365, Necap1,
Atp5mc1, Ldha, Adamts1, Sub1, Eef2, Copa, Rhoc, Eln, Lgals3bp, Aldh3a2, Ptgis, Col5a3, Guk1, Glrx3, Trim28, C1qc, Cfl1, Trpc4ap, Nlgn2, Rhoa, Tns1, Rpl10a, Tuba1b

Set: Chlorpropamide-269 mg/kg in CMC-Rat-Heart-5d
